BRD-A59985574_T542500_PC3_6.0_h_10.0_um
Homo sapiens, Harmonizome dataset LINCS L1000 CMAP Signatures of Differentially Expressed Genes for Small Molecules

Set type: small molecule perturbation
Association: gene-small molecule associations by differential expression of gene following small molecule perturbation
Measurement: gene expression by L1000 assay

Increased expression (107):
- C1orf54 (chromosome 1 open reading frame 54)
- TMEM14A (transmembrane protein 14A)
- GPM6A (glycoprotein M6A)
- GAS6 (growth arrest specific 6)
- WFDC1 (WAP four-disulfide core domain 1)
- CALD1 (caldesmon 1)
- SUSD4 (sushi domain containing 4)
- OVGP1 (oviductal glycoprotein 1)
- AKR7A3 (aldo-keto reductase family 7 member A3)
- ALDH5A1 (aldehyde dehydrogenase 5 family member A1)
- PAPSS1 (3'-phosphoadenosine 5'-phosphosulfate synthase 1)
- LTBP1 (latent transforming growth factor beta binding protein 1)
- GLO1 (glyoxalase I)
- CPA3 (carboxypeptidase A3)
- SOX4 (SRY-box transcription factor 4)
- ATP2C1 (ATPase secretory pathway Ca2+ transporting 1)
- PBX3 (PBX homeobox 3)
- ID4 (inhibitor of DNA binding 4)
- ZIC1 (Zic family zinc finger 1)
- ALDOB (aldolase, fructose-bisphosphate B)
- ENTPD1 (ectonucleoside triphosphate diphosphohydrolase 1)
- HLA-C (major histocompatibility complex, class I, C)
- ITGB5 (integrin subunit beta 5)
- DDX3Y (DEAD-box helicase 3 Y-linked)
- SCG2 (secretogranin II)
- TUSC3 (tumor suppressor candidate 3)
- HTRA1 (HtrA serine peptidase 1)
- LUM (lumican)
- PYCARD (PYD and CARD domain containing)
- ATRX (ATRX chromatin remodeler)
- FGFR3 (fibroblast growth factor receptor 3)
- IFITM1 (interferon induced transmembrane protein 1)
- DSP (desmoplakin)
- BTG2 (BTG anti-proliferation factor 2)
- AGA (aspartylglucosaminidase)
- LRRC17 (leucine rich repeat containing 17)
- SELENBP1 (selenium binding protein 1)
- COL1A2 (collagen type I alpha 2 chain)
- ATP7A (ATPase copper transporting alpha)
- FOSB (FosB proto-oncogene, AP-1 transcription factor subunit)
- DCN (decorin)
- IGL (immunoglobulin lambda locus)
- CLC (Charcot-Leyden crystal galectin)
- FCGRT (Fc gamma receptor and transporter)
- PLS3 (plastin 3)
- VTCN1 (V-set domain containing T cell activation inhibitor 1)
- MAOB (monoamine oxidase B)
- TYRP1 (tyrosinase related protein 1)
- BAMBI (BMP and activin membrane bound inhibitor)
- ATF3 (activating transcription factor 3)
- TMEM176A (transmembrane protein 176A)
- ANXA4 (annexin A4)
- FOS (Fos proto-oncogene, AP-1 transcription factor subunit)
- ORM1 (orosomucoid 1)
- ANXA9 (annexin A9)
- ADA2 (adenosine deaminase 2)
- COL3A1 (collagen type III alpha 1 chain)
- OLFM4 (olfactomedin 4)
- GPM6B (glycoprotein M6B)
- SPARC (secreted protein acidic and cysteine rich)
- SLC14A1 (solute carrier family 14 member 1 (Kidd blood group))
- GADD45B (growth arrest and DNA damage inducible beta)
- HGF (hepatocyte growth factor)
- H1-2 (H1.2 linker histone, cluster member)
- CAPG (capping actin protein, gelsolin like)
- FBLN1 (fibulin 1)
- RPS4Y1 (ribosomal protein S4 Y-linked 1)
- EXPH5 (exophilin 5)
- PGGHG (protein-glucosylgalactosylhydroxylysine glucosidase)
- CXCL2 (C-X-C motif chemokine ligand 2)
- FHOD3 (formin homology 2 domain containing 3)
- AEBP1 (AE binding protein 1)
- STAB1 (stabilin 1)
- TEK (TEK receptor tyrosine kinase)
- PPP1R3C (protein phosphatase 1 regulatory subunit 3C)
- DUSP1 (dual specificity phosphatase 1)
- ITGB7 (integrin subunit beta 7)
- CDKN1A (cyclin dependent kinase inhibitor 1A)
- EIF1AY (eukaryotic translation initiation factor 1A Y-linked)
- CA2 (carbonic anhydrase 2)
- NAT8 (N-acetyltransferase 8 (putative))
- PRG2 (proteoglycan 2, pro eosinophil major basic protein)
- CFB (complement factor B)
- RARRES2 (retinoic acid receptor responder 2)
- 1060P11.3
- TNFSF10 (TNF superfamily member 10)
- EFHD1 (EF-hand domain family member D1)
- CPM (carboxypeptidase M)
- NUCB1 (nucleobindin 1)
- FGL2 (fibrinogen like 2)
- H2BC5 (H2B clustered histone 5)
- PMAIP1 (phorbol-12-myristate-13-acetate-induced protein 1)
- IFI6 (interferon alpha inducible protein 6)
- RUBCNL (rubicon like autophagy enhancer)
- CDH1 (cadherin 1)
- CA1 (carbonic anhydrase 1)
- ID2 (inhibitor of DNA binding 2)
- CD46 (CD46 molecule)
- CYP2J2 (cytochrome P450 family 2 subfamily J member 2)
- SLC39A6 (solute carrier family 39 member 6)
- FAM149A (family with sequence similarity 149 member A)
- IGFBP7 (insulin like growth factor binding protein 7)
- TCF21 (transcription factor 21)
- RCBTB2 (RCC1 and BTB domain containing protein 2)
- BCHE (butyrylcholinesterase)
- RGS1 (regulator of G protein signaling 1)
- SULF1 (sulfatase 1)

Decreased expression (172):
TGFBR2, DYRK2, KAT6A, RANBP2, POLQ, ZMYM2, WDR43, ATP1B1, SPOCK1, MTF2, AURKA, SACS, ALDH1A3, ZHX2, NUP62, NRN1, RBM25, CXCL1, KEAP1, TAF1D, EZH2, COIL, ADGRE5, RPL36AL, FOXJ3,
DDX39A, BARD1, NUP58, NCAPG, RREB1, IGF2BP3, STIL, KIF14, USP1, VEZF1, RUFY2, NOL11, HMGCS1, WEE1, TBP, FBXO11, EIF5, DNAJB1, DAAM1, FUT8, ADORA2B, MAPK1IP1L, TNC, DNAJC2, RNMT,
CDC20, MCL1, BUB1, NUP85, SLC20A1, MAP3K4, TFAP2C, AGO2, UAP1, HJURP, APOD, JADE2, GPRC5A, KIF18A, PDS5B, PFKP, N4BP2L2, TEX10, FHL2, TBL1XR1, FABP4, AKAP12, MED6, ZFAND6, DUSP4,
FGF13, GMDS, MKI67, SNX11, SCAF4, PPARG, SMAD3, KYNU, NET1, CCNA2, CCNF, DKK1, ABL1, ZBTB35, CDC25A, SASH1, RRS1, NRIP1, ZCCHC8, DCLRE1C, TIPARP, CGRRF1, TTK, RPL38, GABPB1,
NOTCH2NLA, VPS37B, KRT7, FOXO3, SETD5, ADNP, RFC3, TBX3, ADRB2, TSC22D2, GOLGA8A, RRP1B, HNRNPA1, NGDN, CENPA, ALDH3A1, TXLNA, KIF2C, SLC5A3, ADIPOQ, ALKBH1, BRPF1, DCP1A, CRK, CDCA4,
SLC7A1, SCAF8, IGFBP4, PLK1, CCNB2, PARP2, UPF2, ABCF3, JMJD6, AXL, RAE1, ISG20L2, ELOVL2, ZMIZ1, HOXA10, WTAP, CHRDL1, GOSR1, ITGA6, FOSL1, RPS11, ACBD3, BAG5, SERPINB5, LPIN1,
CDC25B, SNW1, SAR1A, TNPO2, TCN1, PLIN1, RNF111, DLGAP5, SMURF2, KIF23, TGFBR3, TLE1, SLC6A14, CUL2, DBF4, NR2F6, SAV1, BAZ1A, USP22, VGLL4, DLG5, MGLL
